# Genes involved in early stage development of Hepatitis B virus (HBV)-related hepatocellular carcinoma (HCC) in BNL CL.2

Organism: Mus musculus
Source: BioGRID ORCS
Library: CRISPRa targeted library based on Caprano sgRNAs (Zhao, 2024) (CRISPRa, activation, dCas9-VP64)
Format: in vivo, phenotype screen
Genes scored: 59
Analysis: MaGeCK
Hit criterion: Score.2 (p-Value) < 0.1
Study: Qian Z (2024), PMID 38395437

Authors performed a screen to look for genes identified in commonly amplified regions by HBV integrations that induce tumorigenicity in the mouse fetal hepatocyte BNL-CL.2 upon implantation to immune incompetent mice when activated

Hits (9):
- Myc (Myc proto-oncogene, bHLH transcription factor): MAGeCK pos score 0.00431
- Cyrib (CYFIP related Rac1 interactor B): MAGeCK pos score 0.00624
- Phf20l1 (PHD finger protein 20-like 1): MAGeCK pos score 0.00771
- Tmem65 (transmembrane protein 65): MAGeCK pos score 0.00972
- Tonsl (tonsoku-like, DNA repair protein): MAGeCK pos score 0.0134
- Washc5 (WASH complex subunit 5): MAGeCK pos score 0.0173
- Gfus (GDP-L-fucose synthase): MAGeCK pos score 0.0193
- Tatdn1 (TatD DNase domain containing 1): MAGeCK pos score 0.023
- Zfp7 (zinc finger protein 7): MAGeCK pos score 0.027

Cells: BNL CL.2 (Liver cell line)
Setup: Implantation to Mouse Model, 10 Weeks
Phenotype: tumorigenicity
